Set: NTRK1.RAF1 CPC015 MCF7 24H:BRD-K07859598-001-03-9:10
Species: Homo sapiens
Database: KEA3, L1000FWD kinase drug targets library
Content: genes that change under drugs that target the kinase (L1000)

Genes (451):
ZC3HAV1, DDIT4, CD58, TRIM16, POLG2, FZD7, RCC1, CBR3, RAB25, CCN2, MAP1B, SEC14L1, NXT1, PDE4D, HMG20B, ZMYND8, ATRX, CD209, OLFM4, DUSP4, BST2, EIF5, SLC30A1, FOSL1, TNFSF9,
NRG1, ODC1, TNFSF10, PXMP2, RCN1, NUDT11, ANXA1, TKT, S100A10, ENPP2, MSMB, CEACAM6, KRT13, RAB11FIP1, GAS2, LTF, CRISPLD2, EPCAM, CNIH4, XAF1, RAD51C, PLIN2, HEBP1, TFF3, KRT1,
HERC6, SFN, MRPL19, MSLN, TM2D1, NFATC3, AKR1C3, SDC1, LAMP3, PPARG, FTO, IDO1, HMGA1, DNAJB1, CAMK2N1, TXNDC9, SQSTM1, KLF9, PTPRN2, ALDH1A1, LXN, ASCL1, TMC5, CTSA, NCOR2,
MOAP1, GOLGA7, SLC4A4, CD46, DUSP3, ATP2A3, TPD52L2, SPTSSA, CHST15, PTP4A1, AREG, HOXC6, TDP2, HACD1, HP, CCDC86, SLC16A3, VWA5A, NSDHL, EVL, ADH1B, CYP1B1, SLC7A11, B4GALT5, RASIP1,
STC2, MAMLD1, HMOX1, PTX3, TSKU, CLTB, HOXB2, CNIH1, AIM2, TXNRD1, RTN2, NKX3-1, DUSP5, KRT16, RND3, SON, MAP1LC3B, CXCL9, RALBP1, SCGB1D2, DNAJC12, DARS1, RAD23B, HSPA8, GPC3,
SLC7A5, MSMO1, ARMCX2, RRBP1, UFC1, PHYH, SKAP1, RBM47, SERPINI1, SMOX, CYFIP2, ABCB6, EPS8, TIMP1, NQO1, EMP1, COL1A1, SRPK1, ALDH3A2, PRPF4, KLF13, STAP1, ACAT2, NIBAN1, LPAR1,
ATP6V1A, NOTCH2, H2AZ2, HEXB, ALDH1A3, TMEM158, CA2, DDX60, CBR1, KRT14, MAN1C1, MARCKS, VCAM1, CTBP2, AKR1C1, MAP7, ID2, HOXB6, DES, NPY, IFITM1, PTGDS, CD74, RBM8A, HLA-DQB1,
STS, ERP44, CTSB, MX1, TPD52, ME2, DHCR7, CDC42EP3, CNN1, ARHGDIA, HLA-F, NKG7, MS4A1, KRT17, GPM6B, NHERF1, RGS1, IFITM2, DDR2, GPX1, FHL1, GSPT1, GALNT1, VDAC3, MAPKAPK2,
PCP4, LRP4, SPRR1A, EPB41L3, ABCC1, PRKACB, MKKS, TXN, MECOM, PEBP1, SLC6A14, NBPF10, CD9, LDHB, HIRA, SPOP, STX18, PAPSS2, RASGRP3, CLDN4, OASL, PHLDA2, WDTC1, PDCD4, LITAF,
MSX1, PRUNE2, DKK1, FGF13, UGCG, ABCC3, GALNT3, CLU, NEDD9, SOD2, IFI44, KRT15, DSE, RAC1, PLPP3, SMAGP, NETO2, TMSB15A, UPP1, FNBP1, CGA, TPST2, TACSTD2, TMBIM6, MBP,
PGD, DDX17, ISG15, GCH1, TCF4, LOX, SULT1C2, CXCL6, TFPI2, SLC47A1, GLIPR1, TESC, MCOLN1, SPRY2, DGKD, RARRES1, DEPTOR, ZFP36L2, KLHL21, CRYAB, IFIT3, ABI1, RCBTB2, S100A7, CRYL1,
BCL11B, UCHL1, OSBPL3, CLDND1, HCAR3, NPAS2, IDH1, GCLC, OAT, IFI6, IFITM3, ITGAE, LORICRIN, CD163, ITPR2, MRPS16, RBMS1, AKR1B10, PNMA2, FLRT2, SDC2, TRAF4, CABYR, ME1, MAN2A1,
CES1, SMAD3, GHITM, TXNIP, HSD11B2, GSTA1, SRC, AGFG1, KRT18, HNMT, MX2, RBM34, SCRG1, PLCB4, ISOC1, GALNT14, UGT2B17, PLAU, HMGB3, ATP5F1D, TMEM41B, MLF1, HSPA14, SDC4, TOX3,
SELENOP, SCG5, NAMPT, TNNT1, RGS10, TLR4, DAPK1, SP110, MDK, REC8, NR0B1, ELF3, FIS1, POLE2, MUC1, LGALS3, CYP4B1, PRNP, SERPINB3, C4BPA, CORO1C, IFIH1, HLA-DQA1, FPR3, ACVR1,
CAPN2, GPX2, VIM, RAP1GAP, TSPAN7, BEX3, BCAM, PTP4A2, SERPINE2, RAB15, EMP3, ALOX5AP, GPRC5A, RUNX3, ARL4C, OAS2, MXRA7, F2RL1, RNF114, CPM, COL5A1, SPARC, GULP1, PANK2, IVNS1ABP,
SPINK1, VWA8, KIT, COL4A5, SLC7A1, MFNG, ATP1B1, IDI1, PPIF, TGIF1, ADORA2B, RASA4, LRP8, GLUL, DERL1, EFNA1, IFI44L, PHLDA1, OPN3, PSAP, GEM, MYH11, AGR2, EPHX1, PITRM1,
SULF1, GCLM, RNASE1, CTSS, CXCL8, ALDH3A1, RAB38, CLIC4, S100P, FCGR2B, BAG2, RSAD2, CD200, GINS1, BPTF, LPL, MAX, SLC16A6, PLEKHB1, ABAT, ZBTB20, CYTIP, ZKSCAN1, DHRS2, MGLL,
ABHD4, HMGCS1, SPRR1B, SVIL, PSMB9, SLC1A4, SLC15A3, GZMB, S100A8, TAOK3, TIMM17B, RPP38, CDH2, MXRA5, GASK1B, GPER1, KRT19, COMP, IFIT1, KRT7, HBEGF, HS2ST1, G6PD, AKR1C2, WLS,
ADGRG2
